Organism: Homo sapiens
Source: Enrichr library RNAseq Automatic GEO Signatures Human
Set type: genes differentially expressed between conditions of a GEO RNA-seq study

Up-regulated or higher (250):
SH3RF3, MAP3K15, B4GALNT3, PDE10A, TENT5C, CLGN, TUSC1, ARAP2, DLST, COMMD3-BMI1, ST6GALNAC1, ZNF778, SLC40A1, P2RY1, PDE2A, FBN2, DOCK11, APBA1, RNF144B, XKRX, B3GNT3, CCND2, POGZ, ABCB1, GPHN,
VANGL2, FRMPD4, VLDLR, TTC28, DCAF8, RNF150, EPB41L3, EIF2S1, GON4L, TBX2, MEI4, KIF12, SLC22A15, FNTB, C3orf70, DMRT2, SLC16A9, RP3-403A15.5, JAKMIP2, PPP2R5E, ETV3, FMN2, GBP5, ELOVL2, C5orf46,
SYCP2, SYNJ2BP, POPDC3, FERMT2, CYB5R2, MAP4K5, RND3, ANGEL1, MVB12B, SYT16, PTENP1, DCAF5, MCOLN3, C8orf88, IGSF9, CERKL, ACE2, TSPAN8, LY6K, WWC1, RNF182, ATG14, GULP1, KTN1, C4BPB,
SIDT1, PLEKHG3, RAB15, PNN, STARD8, MED12L, TTLL5, CELF2, PPM1L, AADAC, NTN1, CRACD, CIPC, RND1, DIPK1A, H2BC12, ECSCR, CAMK4, PDGFB, MAP3K9, SEMA3D, ST6GAL1, TLE4, DMGDH, PIK3CD,
PTPN13, FAM110C, YLPM1, SYDE2, GPR4, GFRA1, RTKN2, CLTRN, SVEP1, VSTM1, H4C8, KCNMB1, SYNE2, NETO1, ZFHX4, SEC14L4, SERTAD2, SYTL2, IQGAP3, POMT2, MLLT3, PYGL, OTULINL, RASGRP1, AMPH,
MTSS1, DCAF4, COBL, CNNM1, ANKRD6, SCML2, LCP1, NXPH2, NIPAL4, DDHD1, SLC4A4, PTN, TFF3, BCL2, FGF5, GHR, MRAP2, LTB, WDR89, CADM1, ZBTB25, ITGA4, RAB39B, KIF5C, SAV1,
ANK3, HOMER1, SPDYE2B, TRIML2, RUBCNL, GBGT1, ANOS1, PKP4, KIAA0408, CDH4, TMEM40, FOXA1, GALNT16, SERPINE2, PSMC6, NEDD9, IL11, ADAM23, PDGFD, GPR37, PRPF39, SLC39A9, SLIT2, COL27A1, PLCL2,
EDN1, KCTD16, TBX4, CHSY3, MAX, TMPRSS13, PLCB1, ADAM22, OVCH2, ST6GALNAC3, AREL1, ELOVL7, ABCA8, RP1-34B20.21, GNA14, CACHD1, NUAK1, FSTL1, RP5-1022E24.6, CLCN4, SIMC1, AC013461.1, PPM1A, CDH6, DOK3,
SLC35F3, ARFGEF3, SERPINI1, TMEM170B, MYO1D, MOXD1, SCN3B, HACD4, SMG5, MTHFD1, H3C2, KREMEN1, MYEF2, PPP1R16B, DLGAP5, ARHGEF6, ANKRD30BL, H2AC13, NHS, RASSF9, NRP2, SLAMF7, PPP1R9A, SLC7A11, GALNT18,
SPTB, RFTN1, NCF2, TBC1D2B, TRABD2A, SH3BGRL2, SHANK3, CDH5, TTC6, HSPA12A, MEX3A, RXFP1, SEMA3E, PURG, RASSF2, MARCHF4, ATRNL1, SYNE1, ISG20L2, PLEKHH1, TCIM, BEND7, RHOJ, CBX2, L2HGDH

Down-regulated or lower (250):
KRT8, SLC22A4, NMRK1, ABLIM2, GPC1, TOX2, UPP1, RPS27L, GALNT12, C1QTNF2, PLEKHF1, STAG3L4, APCDD1, FAM124A, ISLR2, FBP1, RASD1, PLAAT4, OSR1, RAC2, GPX1, PSMC2, XTBD1, COCH, KRT19,
RBPMS, SP5, SPINT2, MALL, PROCR, FIBCD1, ABLIM3, HEXB, TMEM59L, CYGB, FAM174B, SUSD2, RPS23, FAM110B, DUSP4, GGH, LPCAT1, GAS2L1, SERPINA1, WI2-1896O14.1, TSHZ2, CSTP1, ANXA11, HPCAL1, GRIK4,
SARAF, PNPLA5, LYPLAL1, SIL1, EHF, TBC1D2, REPS1, THNSL2, GSTK1, TRPV6, SDHA, RAB17, CCL28, CHN2, TCN2, CHMP4A, PIERCE2, SCARA5, HINT1, HTRA3, AKR1C2, P2RX6P, MGST3, CYTH4, HNMT,
PDLIM1, C5orf15, TIMP4, ELF3, VAMP1, SLC12A9, XRCC4, PDIA4, KRT18, TNFSF9, ANXA6, NKD2, TMEM243, LMF1, AP1S1, SLC14A1, MFNG, ACOXL, SLC7A4, TRABD2B, CLU, CP, C1orf116, CD38, LIPH,
LOXL4, PLAUR, TMEM158, TWIST1, SCNN1A, ENDOD1, GALNT15, KCNK6, SCEL, HAPLN1, RAB37, ENSA, DENND2A, CST5, ARHGEF40, ABHD12, CDH1, PRELP, C2, PLAAT5, CFI, STRA6, LPAR2, RASSF4, CYB5R3,
ETHE1, PSMB5, MLPH, RELL2, ASL, IGFBP6, EPHB4, TMEM255B, PON3, RNPEP, SOCS1, TPST2, GLDN, RFESD, CMKLR1, NTRK2, GSTM4, TMEM178B, ITM2B, THY1, IRX3, TMT1A, SOD1, TMEM59, CPE,
VTN, SHOC1, APMAP, TMEM130, PTGES, GPC6, SORBS2, GNG11, PLEKHS1, ARPC1B, NUCB2, IQGAP2, NRG2, ECM1, CLEC11A, ZBTB7C, PCDHGC3, GIMAP2, EPB41L4A, SSBP2, CYP4X1, PBX1, EPHX1, RCN1, OPCML,
LYPD3, TNFAIP2, CAPS, EPHB6, VSTM2L, ARHGEF37, BATF3, GPRC5C, RAET1G, LGALS1, TGM5, ALDH7A1, MVP, COL15A1, HSPB8, CD99, ANKRD55, GALNT6, CD14, PORCN, PLPPR3, P2RX6, C1QTNF6, TM4SF18, SNCG,
LXN, ST14, TCN1, IGKC, MPC2, HS3ST3B1, GLT8D2, EEPD1, PLPP1, RNF43, CLDN10, POGLUT2, TUBA1A, NDRG4, SUMF2, CCDC33, MEST, NANOS1, FBXO4, LGALS12, PITX1, DEPP1, GLI1, PPL, KCNN4,
CNR1, HP, WFDC3, PTK2B, KIFAP3, EDN2, C19orf33, HSPB1, SULT1A1, FAXDC2, HTRA1, TACSTD2, RP11-392E22.9, NGEF, RHEB, ITGB4, MIA, CYP2S1, CD70, SCNN1G, HIBADH, RASSF5, KCNG2, PELO, PRKAR1B

Set: Bile Parasite-Derived Materials N-Nitrosodimethylamine GSE138806 1
Study: GSE138806
